# Cinacalcet_NCI-H460

Organism: Homo sapiens
Source: Harmonizome dataset Tahoe Therapeutics Tahoe 100M Perturbation Atlas
Set type: drug perturbation
Association: gene-drug perturbation associations by differential expression of gene following drug perturbation
Measurement: gene expression by RNA-seq

Cinacalcet perturbation in NCI-H460 cell line (Tahoe Therapeutics)

Increased expression (100):
- FN1 (fibronectin 1)
- MCL1 (MCL1 apoptosis regulator, BCL2 family member)
- EFNA5 (ephrin A5)
- GDA (guanine deaminase)
- LIMCH1 (LIM and calponin homology domains 1)
- SLC2A3 (solute carrier family 2 member 3)
- GBE1 (1,4-alpha-glucan branching enzyme 1)
- GRAMD1B (GRAM domain containing 1B)
- EPB41L3 (erythrocyte membrane protein band 4.1 like 3)
- TGFBI (transforming growth factor beta induced)
- SAMD4A (sterile alpha motif domain containing 4A)
- STC1 (stanniocalcin 1)
- FNDC3A (fibronectin type III domain containing 3A)
- ELL2 (elongation factor for RNA polymerase II 2)
- PYGL (glycogen phosphorylase L)
- ADAMTS6 (ADAM metallopeptidase with thrombospondin type 1 motif 6)
- ESYT2 (extended synaptotagmin 2)
- SRGAP1 (SLIT-ROBO Rho GTPase activating protein 1)
- GPRC5A (G protein-coupled receptor class C group 5 member A)
- TBC1D8 (TBC1 domain family member 8)
- ERRFI1 (ERBB receptor feedback inhibitor 1)
- DCBLD2 (discoidin, CUB and LCCL domain containing 2)
- AVL9 (AVL9 cell migration associated)
- RASSF8 (Ras association domain family member 8)
- COL4A6 (collagen type IV alpha 6 chain)
- PPFIBP1 (PPFIB scaffold protein 1)
- IGFBP3 (insulin like growth factor binding protein 3)
- ITPRID2 (ITPR interacting domain containing 2)
- NPAS2 (neuronal PAS domain protein 2)
- SERPINB2 (serpin family B member 2)
- DOCK4 (dedicator of cytokinesis 4)
- CRIM1 (cysteine rich transmembrane BMP regulator 1)
- HERC4 (HECT and RLD domain containing E3 ubiquitin protein ligase 4)
- ZEB2 (zinc finger E-box binding homeobox 2)
- CD44 (CD44 molecule (IN blood group))
- IGF2BP3 (insulin like growth factor 2 mRNA binding protein 3)
- DYNC1H1 (dynein cytoplasmic 1 heavy chain 1)
- NCAM1 (neural cell adhesion molecule 1)
- TNFAIP3 (TNF alpha induced protein 3)
- MFF (mitochondrial fission factor)
- LAMC1 (laminin subunit gamma 1)
- BMERB1 (bMERB domain containing 1)
- NAMPT (nicotinamide phosphoribosyltransferase)
- TFPI2 (tissue factor pathway inhibitor 2)
- TFPI (tissue factor pathway inhibitor)
- PDLIM5 (PDZ and LIM domain 5)
- DGKD (diacylglycerol kinase delta)
- FLNB (filamin B)
- TGFBR1 (transforming growth factor beta receptor 1)
- IL1RAP (interleukin 1 receptor accessory protein)
- USP34 (ubiquitin specific peptidase 34)
- PHLDA1 (pleckstrin homology like domain family A member 1)
- MYOF (myoferlin)
- NBEAL1 (neurobeachin like 1)
- CD109 (CD109 molecule)
- ARHGAP29 (Rho GTPase activating protein 29)
- HIVEP2 (HIVEP zinc finger 2)
- STC2 (stanniocalcin 2)
- BIRC6 (baculoviral IAP repeat containing 6)
- ANKRD28 (ankyrin repeat domain 28)
- SPTBN1 (spectrin beta, non-erythrocytic 1)
- ZFC3H1 (zinc finger C3H1-type containing)
- NEK7 (NIMA related kinase 7)
- ITGA2 (integrin subunit alpha 2)
- PJA2 (praja ring finger ubiquitin ligase 2)
- SDK1 (sidekick cell adhesion molecule 1)
- TNFRSF19 (TNF receptor superfamily member 19)
- SEMA3C (semaphorin 3C)
- AGAP1 (ArfGAP with GTPase domain, ankyrin repeat and PH domain 1)
- BNIP3L (BCL2 interacting protein 3 like)
- ATP13A3 (ATPase 13A3)
- SLC2A13 (solute carrier family 2 member 13)
- CARD16 (caspase recruitment domain family member 16)
- NDRG1 (N-myc downstream regulated 1)
- UTY (ubiquitously transcribed tetratricopeptide repeat containing, Y-linked)
- AKAP13 (A-kinase anchoring protein 13)
- MGAT5 (alpha-1,6-mannosylglycoprotein 6-beta-N-acetylglucosaminyltransferase)
- ARHGAP5 (Rho GTPase activating protein 5)
- FNDC3B (fibronectin type III domain containing 3B)
- CEP170 (centrosomal protein 170)
- SEMA3A (semaphorin 3A)
- ABLIM1 (actin binding LIM protein 1)
- ENAH (ENAH actin regulator)
- MSN (moesin)
- NRCAM (neuronal cell adhesion molecule)
- TPD52 (tumor protein D52)
- ASAP2 (ArfGAP with SH3 domain, ankyrin repeat and PH domain 2)
- RTN4 (reticulon 4)
- CSGALNACT1 (chondroitin sulfate N-acetylgalactosaminyltransferase 1)
- BMP6 (bone morphogenetic protein 6)
- PFKP (phosphofructokinase, platelet)
- NBAS (NBAS subunit of NRZ tethering complex)
- PM20D1 (peptidase M20 domain containing 1)
- RBMS2 (RNA binding motif single stranded interacting protein 2)
- PTEN (phosphatase and tensin homolog)
- COPA (coat protein complex I subunit alpha)
- NGLY1 (N-glycanase 1)
- ARRDC3 (arrestin domain containing 3)
- ABL1 (ABL proto-oncogene 1, non-receptor tyrosine kinase)
- DUSP4 (dual specificity phosphatase 4)

Decreased expression (100):
- PDE4D (phosphodiesterase 4D)
- HSP90B1 (heat shock protein 90 beta family member 1)
- PTMA (prothymosin alpha)
- TMSB10 (thymosin beta 10)
- PDE10A (phosphodiesterase 10A)
- RPS6 (ribosomal protein S6)
- HSPA5 (heat shock protein family A (Hsp70) member 5)
- COL5A2 (collagen type V alpha 2 chain)
- FTL (ferritin light chain)
- NALF1 (NALCN channel auxiliary factor 1)
- RPLP1 (ribosomal protein lateral stalk subunit P1)
- CD55 (CD55 molecule (Cromer blood group))
- RPL37A (ribosomal protein L37a)
- TPT1 (tumor protein, translationally-controlled 1)
- RPS8 (ribosomal protein S8)
- PLCB1 (phospholipase C beta 1)
- RPL12 (ribosomal protein L12)
- RPS12 (ribosomal protein S12)
- HSP90AA1 (heat shock protein 90 alpha family class A member 1)
- SMYD3 (SET and MYND domain containing 3)
- DPP10 (dipeptidyl peptidase like 10)
- RPL26 (ribosomal protein L26)
- RPL35A (ribosomal protein L35a)
- RPL23 (ribosomal protein L23)
- NAP1L1 (nucleosome assembly protein 1 like 1)
- RPS19 (ribosomal protein S19)
- PDE3A (phosphodiesterase 3A)
- PRKN (parkin RBR E3 ubiquitin protein ligase)
- HSPD1 (heat shock protein family D (Hsp60) member 1)
- VIM (vimentin)
- RPL13A (ribosomal protein L13a)
- RPS24 (ribosomal protein S24)
- RPL19 (ribosomal protein L19)
- LSAMP (limbic system associated membrane protein)
- RPL31 (ribosomal protein L31)
- RPL34 (ribosomal protein L34)
- P3H2 (prolyl 3-hydroxylase 2)
- RPL9 (ribosomal protein L9)
- RPS3 (ribosomal protein S3)
- RPL11 (ribosomal protein L11)
- HNRNPA2B1 (heterogeneous nuclear ribonucleoprotein A2/B1)
- PSD3 (pleckstrin and Sec7 domain containing 3)
- RPL37 (ribosomal protein L37)
- RPS27A (ribosomal protein S27a)
- HSP90AB1 (heat shock protein 90 alpha family class B member 1)
- GNAS (GNAS complex locus)
- RPL36 (ribosomal protein L36)
- CDH13 (cadherin 13)
- NPM1 (nucleophosmin 1)
- ACTG1 (actin gamma 1)
- YBX1 (Y-box binding protein 1)
- RPL35 (ribosomal protein L35)
- SPOCK1 (SPARC (osteonectin), cwcv and kazal like domains proteoglycan 1)
- RPS27 (ribosomal protein S27)
- B2M (beta-2-microglobulin)
- RPS14 (ribosomal protein S14)
- EIF4A1 (eukaryotic translation initiation factor 4A1)
- CALR (calreticulin)
- RACK1 (receptor for activated C kinase 1)
- RPL17-C18orf32 (RPL17-C18orf32 readthrough)
- RPL38 (ribosomal protein L38)
- RPLP2 (ribosomal protein lateral stalk subunit P2)
- PTPRM (protein tyrosine phosphatase receptor type M)
- WSB1 (WD repeat and SOCS box containing 1)
- CDH11 (cadherin 11)
- GAPDH (glyceraldehyde-3-phosphate dehydrogenase)
- RPS4X (ribosomal protein S4 X-linked)
- RPS21 (ribosomal protein S21)
- KIAA0825 (KIAA0825)
- RPLP0 (ribosomal protein lateral stalk subunit P0)
- RPS17 (ribosomal protein S17)
- CADM2 (cell adhesion molecule 2)
- PLEKHA5 (pleckstrin homology domain containing A5)
- RPS29 (ribosomal protein S29)
- S100A6 (S100 calcium binding protein A6)
- NUCKS1 (nuclear casein kinase and cyclin dependent kinase substrate 1)
- RBM39 (RNA binding motif protein 39)
- RPS16 (ribosomal protein S16)
- RPL5 (ribosomal protein L5)
- EIF5B (eukaryotic translation initiation factor 5B)
- S100A10 (S100 calcium binding protein A10)
- DNAJC5 (DnaJ heat shock protein family (Hsp40) member C5)
- SQSTM1 (sequestosome 1)
- EIF3A (eukaryotic translation initiation factor 3 subunit A)
- PCDH15 (protocadherin related 15)
- RPS13 (ribosomal protein S13)
- VCL (vinculin)
- ANTXR1 (ANTXR cell adhesion molecule 1)
- TAF1D (TATA-box binding protein associated factor, RNA polymerase I subunit D)
- AGTPBP1 (ATP/GTP binding carboxypeptidase 1)
- SLC7A11 (solute carrier family 7 member 11)
- RPL27 (ribosomal protein L27)
- PCBP3 (poly(rC) binding protein 3)
- NCOA7 (nuclear receptor coactivator 7)
- EEF1G (eukaryotic translation elongation factor 1 gamma)
- IMMP2L (inner mitochondrial membrane peptidase subunit 2)
- LUC7L3 (LUC7 like 3 pre-mRNA splicing factor)
- RPS25 (ribosomal protein S25)
- HNRNPH1 (heterogeneous nuclear ribonucleoprotein H1)
- PDE7B (phosphodiesterase 7B)
